Set: CRCGN015_MCF10A.TP53.M_24H:E23
Species: Homo sapiens
Database: Harmonizome dataset Carcinogenome Chemical Perturbation Carcinogenicity Signatures
Description: norethindrone 33.36 um perturbation at 24 h in MCF10A.TP53.M (Carcinogenome)
Set type: small molecule perturbation
Association: gene-small molecule perturbation associations by differential expression of gene following small molecule perturbation
Measurement: gene expression by L1000 assay

Increased expression (14):
KIF5C IKBKE NCK2 CERK RFC5 AGO2 GNA15 CCNA1 SMCO4 PCK2 SFXN1 CASP7 RAB8A CPA4

Decreased expression (34):
IARS2 CNDP2 TRAPPC3 RPS5 CAB39 CLPX GADD45B COG4 FPGS RPA3 RGS2 MRPS15 HSPA1A WASHC3 RPL27A EEF1B2 RPLP2 NGRN STK16 RPS11 PSMD1 RNF146 RPL19 RPL18A RPS27
PSMB7 RLF ATP1A4 CZIB RPS7 ATRAID CNIH4 OVGP1 RPL34
